Compound: DL-thiorphan
Species: Homo sapiens
Database: DSigDB
Evidence: expression signature from Connectivity Map microarrays

Down in MCF7 cells (1):
ZNF652
